Set: Herniarin
Species: Homo sapiens
Database: Enrichr library LINCS L1000 Chem Pert Consensus Sigs
Set type: genes differentially expressed after treatment with a drug or compound
Resource: https://maayanlab.cloud/sigcom-lincs/#/Download

Up-regulated or higher (244):
ZNF22, RCBTB2, ANKRD46, PSMB5, TMEM45A, TMEM165, GTF2A2, LRRC40, OSBPL8, RGS4, GLRX2, MED28, NMU, TNFAIP8, RUFY3, LEF1, FCER1A, HBD, PSMD13, JCHAIN, HPN, GRB14, KMO, TGM2, SSX2IP,
NEU1, GLRX, ST6GAL1, CPOX, PLBD1, PSMD3, TRAPPC3, MTERF3, ALOX5, COG2, FKBP10, TCF4, RAPGEF4, SSBP2, PDZK1, NEO1, FGFR3, ICAM2, WDR7, PAFAH1B1, LGALS2, TARP, AZGP1, TRIB2, ATP10D,
MAPK1, RAC3, ALDH1A2, LAPTM5, TACSTD2, AQP3, PGC, CD1C, CXCR4, PLAAT4, MREG, NAMPT, SNX10, ARPP21, NFE2, CHST15, GTF2H4, KRT15, MNDA, CXCL10, RRAS2, SCGB1D2, QPCT, RGCC, SLC47A1,
NECAP1, SRGN, LTF, BCL11A, FXYD2, STEAP3, TSPAN12, ARHGDIB, CBFA2T3, NELL2, TBC1D9, DNAJC7, CPA3, ITGA4, NPTX2, LSM2, LMNB1, RAD23B, VCAM1, PLEKHA5, CHI3L2, PLK2, ZNF277, PLIN2, RTN1,
KRT19, FGA, PDE4B, SERPINB9, FLT1, GTPBP8, MEAF6, EZR, HOPX, CENPU, MRPS35, SIRT3, DLK1, FABP7, POU2AF1, GPX1, MMP7, UBAC1, C2CD5, RASGRP1, NR3C1, YBX3, COG7, NOP10, KRT16,
SCGB2A2, RND1, OPN3, DPYD, CYTIP, HMGB1, EXTL2, LYPD3, TAF11, AGT, PDP1, IMPA2, FKBP1B, NPM3, ADRB2, TNFSF10, POLB, CPB1, POLR3B, ID1, BBOX1, CA12, MEX3D, GNAQ, TLE4,
EGLN3, S100A8, MAD2L1, PLCB1, RRM2, TTN, ALOX5AP, NFATC3, MTF2, P3H2, NFE2L2, LY6D, EFR3A, CLEC5A, LPAR6, NNMT, CA2, KRAS, MZB1, ESM1, DNM1L, GABRP, GATA3, YWHAH, IFT57,
FBXW2, APOBEC3G, PEA15, TBL1X, CKS2, FGB, ENC1, EEF1E1, ABCD3, NUSAP1, WASHC4, AK5, LGALS1, UGCG, LDB2, PTPRE, HLA-DQA1, SH3BGRL, PAK1IP1, SOD2, ALG6, RASGRP3, SINHCAF, CLEC4A, ID3,
UBE2N, PRKAR2B, EXT1, ALB, APEX1, NRGN, SORBS2, CHI3L1, KLHDC10, SUB1, NAA15, ORM1, IL32, PDZK1IP1, DCLK1, CYP1B1, MRPS2, RAD51C, CNN3, FGL2, RXRA, NMT2, PPP1R3C, PCLAF, CCL2,
PLPP3, ACSM3, RBBP8, GAREM1, FGG, MAGEB2, EVI2A, GIMAP4, COPS7A, IGSF6, CRYM, MSMB, CAMK1, PFKM, CIT, CD200, BIRC3, PAPSS1, BHMT2

Down-regulated or lower (245):
HMOX1 CCN1 JTB STXBP2 UCP2 UST DST THBS4 SLC67A1 LPL FGFR1 CST1 CXCL3 SOD3 GAA FBN2 ADIRF ITGB5 CFD SAMD4A PLP1 SEMA3A APLNR GPR137B FERMT2
GOLGA8A CDH17 ACKR3 MT1HL1 ACTG2 ADRA2A PTGIS NR1D2 GPX2 LYPLA1 INSR APOD MT1X SPINK1 NPC1 ATP10B GFPT2 SEMA3C SPINK4 SFRP1 LMF2 GAS1 SLC26A2 DEFA6 TUBB6
TGFBR3 DPYSL3 ARHGEF40 PCK1 TSPAN13 SPARCL1 PCK2 IL6 CSRP2 SORBS1 HEY1 TNC CXADR ZEB2 SORBS3 TSPAN8 MUC2 KYNU MAP1LC3B NPDC1 TWIST1 CXCL8 STK10 ADAMTS1 TMED3
ZNF589 FABP4 EIF4EBP1 REG3A PELI2 VIL1 LAPTM4B MATN2 PLIN1 PIH1D1 LGALS4 HMGCS1 JAM2 SLC39A14 DGAT1 ENPP1 GNAS GPC4 NLGN4X SELENOP ALDH1A3 VSIG4 TIMP4 GREM1 COMP
MTUS1 ZCCHC24 PLA2G2A MAFB ANXA1 MXRA5 MFAP5 MEP1A EPS8L3 ACKR1 KRT20 PRR5L CLCA1 PLTP COL9A3 REG1B AQP1 NFIB PRELP FCGBP MAGEA3 EDN3 MAMLD1 ADIPOQ FBN1
SCD5 PABPC3 NKX2-2 CRELD2 ZNF721 TNFRSF10B HNRNPH1 TXNIP ALDH18A1 ASS1 CTSC COL6A1 MT1G F3 CCN5 SRPX MAGEA6 ABCA8 BBX SGCE LIF FABP1 TUBB2B STUB1 MMP3
ADH1B VCL IL1R1 SLC12A2 KRT8 MTHFD2 CFH TSC22D3 COL14A1 COL9A2 SCG2 PDCD4 L1CAM CST4 KLF9 CASP2 ERAP2 PLCB4 DPEP1 MERTK DMBT1 MYO5C PDK4 TSPAN3 CCL18
ASPH MPDZ DAP MYH11 LMO3 MMP1 CCL21 MID1 RRAGD VPS28 MT1E DKK1 GPA33 PTGS2 S100A11 DMD CHRDL1 AGR2 MT1H LYVE1 ECM1 SLC26A3 FERMT1 MT2A RCN1
AOX1 MT1F ITIH5 DEFA5 SYBU LARP1 EPYC PLS3 SMTN ANXA3 AK4 FAM107A DSP ANGPTL2 TENT5A CIDEC PLXNB2 STXBP6 GPM6B TBC1D16 ROBO1 IFRD2 CPS1 DDIT4 CD4
OPHN1 GPX3 PHGDH CLU CLTC FBXL12 MAB21L2 LPIN1 REG1A TFPI2 MARCKS MCUR1 MMP19 DCBLD2 IGF1 XPNPEP2 KLF5 RUNX3 LGALS3BP PDGFRL
